# Skeletal Divergent Exercise Stimuli GSE107934 2

Organism: Homo sapiens
Source: Enrichr library RNAseq Automatic GEO Signatures Human
Set type: genes differentially expressed between conditions of a GEO RNA-seq study

Up-regulated or higher (250):
AAMDC, ABRA, ADAM9, ADAMTS1, ADAMTS4, AGO2, AKAP12, AKAP13, AKTIP, ALKBH1, ALPK3, ANGPTL2, AP2A2, AP3D1, APBB3, APOLD1, ARID5B, ARRDC4, ASB2, ASB5, ATP6V1B2, BACH1, BCL6B, BHLHE40, BRD2,
BTBD10, BTG2, CASTOR3P, CBFA2T3, CD93, CDC42EP3, CHD1, CHORDC1, CIC, CISH, CLCN6, CMTR1, CNKSR1, COL27A1, COX7C, COXFA4L2, CTB-50E14.5, CX3CL1, DAAM2, DBNDD2, DCK, DDIT3, DDX11, DDX3Y, DENND3,
DES, DIAPH1, DLG5, DNAAF9, DNAJA1, DNAJB4, DNAJC3, DOT1L, DPH1, DUSP1, DUSP22, E2F6, ECE1, EEF1D, EGR1, ELOF1, EMP1, EOGT, EPS15L1, ESRRG, FAM181A, FBXO32, FCGR2A, FNIP2, FOSL2,
FRMD3, GABARAPL1, GBP1, GLUL, GPAT3, GPBP1, GPBP1L1, GZF1, HBEGF, HDDC3, HEATR1, HELQ, HES1, HEYL, HHATL, HINT3, HNRNPUL2, IER5, IRF2BP2, IRS2, JMY, KDM6B, KLF10, KLF11, KLF3,
KLF6, KLHL21, KLHL40, KLHL41, KSR1, LDLR, LMAN2L, LMCD1, LMOD2, LMTK2, LRRC2, LRRC32, MACROH2A1, MAFF, MAPRE2, MARCHF8, MAST2, MAT2A, MBP, MCL1, MEF2A, MET, MICAL2, MKNK2, MOAP1,
MPV17L, MRPS35, MT1X, MYF6, MYO9B, NDUFB2, NEDD4L, NFYB, NIBAN1, NMRK1, NOP58, NR4A1, NT5DC1, NUDT4, NUFIP2, NUPR1, OSGIN1, OXNAD1, PABPC4, PCNT, PDE4B, PDK4, PFKFB3, PHC2, PLAU,
PMP22, POLR1C, PPARD, PPARGC1A, PPP1R15B, PPP1R27, PRNP, PSMA7, PSMD13, PYGO1, RETREG1, REXO4, RGPD5, RHOB, RHOBTB2, RIOK1, RIOK3, RNF122, RNF217, RP11-849F2.7, RPL18, RPL23AP53, RPL31, RPL36A, RPL7A,
RPS10, RPS18, RPS27A, RXRA, SCML1, SDC4, SDCBP, SEH1L, SEMA6B, SETDB2, SGTB, SHMT1, SINHCAF, SIRT1, SLC19A2, SLC1A4, SLC20A1, SMAD3, SMG1, SMG1P1, SMPDL3A, SNED1, SP100, SPRY4, SRF,
SRSF5, SSH1, ST6GALNAC6, SUN2, TARBP2, TBX3, TCIM, TEX261, TIMM13, TMEM140, TMEM233, TNIP2, TNNC2, TOB1, TOMM7, TP53INP2, TP63, TPM4, TPRG1L, TRIM54, TRIM55, TRIM63, TSPAN9, TUT1, TXNIP,
TXNRD2, UAP1, UBAP2L, UBC, UBE2B, UBE2J1, UBN1, UBTF, UCP3, UGCG, USP2, VEGFA, VGLL2, WDR82, WIPI1, WLS, WTIP, XIRP1, XPO1, ZBTB48, ZFAND5, ZFC3H1, ZFP36L1, ZNF677, ZYX

Down-regulated or lower (250):
NOTCH3, FAM47E-STBD1, ACTR8, PLAGL1, GYS1, GON4L, URM1, TRIM7, RSU1, MRPS16, FIS1, TARS1, AP4S1, SMUG1, DDX46, UBAP1L, CLEC3B, ADCK1, LAMTOR4, DCTN2, PARP4, CLEC16A, PKD1P6, PRSS42P, FRMPD1,
PIGT, PRMT7, MCM4, SMYD2, EFEMP1, XRCC5, PI16, CPNE1, SRGAP2, COL1A1, MFAP5, ABCD3, FBXO25, NPRL2, ZGRF1, SYPL1, TACC1, TSLIG2, COL12A1, KATNB1, CBLL1, ADH1B, KCTD12, ZNF880, DPYSL3,
CCL14, MFSD6, G6PC3, PLCE1, FARSB, GVINP1, CAMK2A, DPH6, H4C5, TMEM256-PLSCR3, MYBPH, MMP2, KCNN2, TMEM50B, MADD, RBMX2, PDCD6IP, CCT6A3P, PRKDC, ARRDC1, HOXC6, FN1, ZNF490, MAPKBP1, ACOT6,
MBTPS1, KCNMA1, NUP160, C1S, MRPL4, COL3A1, TIMM17B, RBFA, EIF2B5, RNASE1, LRP4, PLAG1, ARL8A, RIPOR2, YJU2B, COL6A3, ANXA6, LZTFL1, LRRC23, PCOLCE, PNPO, AFG3L1P, MAGI3, WDR77, MTA3,
ZMAT1, TSC1, FUT8, FANCC, LYST, CSF1R, CYYR1, KRTCAP2, ARMCX5, FKTN, CCDC192, KRT31, FBXO22, AP4M1, ALS2, VPS72, FYRD1, WDR7, ZNF521, ZNF585B, PELO, MYH10, CSGALNACT1, ST6GAL1, LILRB5,
CTDSPL, SESN3, BBS10, PRDM10, TOPBP1, CLU, TBC1D2B, ATG4D, SCCPDH, USP21, PEF1, IKBKG, PRPF40B, RP11-455G16.1, CTIF, LEO1, SMPX, MRPS23, SRSF11, DPAGT1, VPS41, GOSR2, TTC31, TCF7L1, LHFPL6,
CD81, SPRTN, HDAC1, LGALS3BP, PMS2P7, MASP1, RADX, RASAL2, CUL9, UBR2, SCOC, VPS51, GRPEL1, PEG10, NKAIN1, PSIP1, H1-4, LRRC14, TMEM60, EEF1E1, EPHX1, AGA, MAMDC2, ARMH3, GBA1,
RP4-613B23.5, GPN1, ATF7IP, TRAPPC2, FCGR2C, RAB18, ZNF160, RTN3, ARL3, PMVK, EMCN, ZMPSTE24, COMMD3, RAPGEF3, SLC39A10, HIF3A, RAD51C, GOLGA8B, CEP290, PLAT, ZNF546, HEMK2, TSPO, CNNM2, HSD17B10,
TRIM16, SLC35E2B, PCDHGC3, ARHGEF10, SPRYD3, ENOSF1, SF3A3, GTF2IP12, CAMK2G, ZMYM3, ALDH1A2, RP11-474G23.1, MRPS2, LEPR, ASPN, AP1G2, LNX1, TADA1, ZDHHC7, STARD9, BPTF, SUV39H1, ACTR1A, SLC39A7, SIPA1L2,
LLPH, OAS2, NCAPG2, MAMSTR, ACTC1, DHX35, RHOT2, RP11-745O10.4, GIMAP8, HDAC8, XPO4, PTPRB, RNPEPL1, LAMTOR1, ENOX2, BORCS8, THAP2, OTUD6B, WIPI2, PPP2R3C, POLR3K, NCOA5, PARVA, ACD, GNG11

Study: GSE107934
